Organism: Homo sapiens
Source: Harmonizome dataset LINCS L1000 CMAP Signatures of Differentially Expressed Genes for Small Molecules
Set type: small molecule perturbation
Association: gene-small molecule associations by differential expression of gene following small molecule perturbation
Measurement: gene expression by L1000 assay

Increased expression (47):
1060P11.3, ABCC5, AK1, AKAP8L, ALDH1A2, APOBEC3B, ASNS, ATP6V0E1, BAG2, BAX, CCN1, CCNE2, CD55, CDKN1A, CDKN1C, CLGN, COL4A5, CXCL8, DLC1, DLK1, ELAVL1, FDXR, FGF13, FOSL1, GNAS,
GPRC5A, H2BC12, HLA-B, IER3, ISCU, KCNS3, LAPTM5, MAP1B, PLK2, POSTN, RBMS1, RGS1, RPS27L, SIRT3, SLC7A11, TIGAR, TIMP1, TNFRSF21, TNIK, VAMP8, ZMAT3, ZNF91

Decreased expression (78):
- TMEM176B (transmembrane protein 176B)
- KRT14 (keratin 14)
- PCK1 (phosphoenolpyruvate carboxykinase 1)
- COXFA4L2 (cytochrome c oxidase hypoxia associated subunit FA4L2)
- ID4 (inhibitor of DNA binding 4)
- ZNF395 (zinc finger protein 395)
- ACOT7 (acyl-CoA thioesterase 7)
- TNNT1 (troponin T1, slow skeletal type)
- CDK1 (cyclin dependent kinase 1)
- WDR7 (WD repeat domain 7)
- CP (ceruloplasmin)
- ASPH (aspartate beta-hydroxylase)
- CXCL9 (C-X-C motif chemokine ligand 9)
- CALD1 (caldesmon 1)
- CPE (carboxypeptidase E)
- NUSAP1 (nucleolar and spindle associated protein 1)
- CEBPA (CCAAT enhancer binding protein alpha)
- IPO13 (importin 13)
- SULF1 (sulfatase 1)
- IGF2BP3 (insulin like growth factor 2 mRNA binding protein 3)
- CTBP2 (C-terminal binding protein 2)
- ADIRF (adipogenesis regulatory factor)
- MMP2 (matrix metallopeptidase 2)
- TOP2A (DNA topoisomerase II alpha)
- ECM2 (extracellular matrix protein 2)
- FHL1 (four and a half LIM domains 1)
- SLC16A4 (solute carrier family 16 member 4)
- PON3 (paraoxonase 3)
- AK4 (adenylate kinase 4)
- MTHFD1 (methylenetetrahydrofolate dehydrogenase, cyclohydrolase and formyltetrahydrofolate synthetase 1)
- CXCL14 (C-X-C motif chemokine ligand 14)
- TMPRSS3 (transmembrane serine protease 3)
- PLA2G2A (phospholipase A2 group IIA)
- KLK5 (kallikrein related peptidase 5)
- CDO1 (cysteine dioxygenase type 1)
- BEX1 (brain expressed X-linked 1)
- CFH (complement factor H)
- RARRES1 (retinoic acid receptor responder 1)
- CRIP1 (cysteine rich protein 1)
- DPYSL2 (dihydropyrimidinase like 2)
- CCN3 (cellular communication network factor 3)
- DIO1 (iodothyronine deiodinase 1)
- TMEM176A (transmembrane protein 176A)
- LGR5 (leucine rich repeat containing G protein-coupled receptor 5)
- ADD3 (adducin 3)
- ADH1B (alcohol dehydrogenase 1B (class I), beta polypeptide)
- CYBB (cytochrome b-245 beta chain)
- TFPI2 (tissue factor pathway inhibitor 2)
- PDGFRL (platelet derived growth factor receptor like)
- ZWINT (ZW10 interacting kinetochore protein)
- VDAC1 (voltage dependent anion channel 1)
- UBE2C (ubiquitin conjugating enzyme E2 C)
- DEPP1 (DEPP autophagy regulator 1)
- HSD11B1 (hydroxysteroid 11-beta dehydrogenase 1)
- MAFB (MAF bZIP transcription factor B)
- AQP1 (aquaporin 1 (Colton blood group))
- RNF128 (ring finger protein 128)
- HMGA2 (high mobility group AT-hook 2)
- ZBED2 (zinc finger BED-type containing 2)
- CLU (clusterin)
- PLAGL1 (PLAG1 like zinc finger 1)
- IL1R1 (interleukin 1 receptor type 1)
- VCAM1 (vascular cell adhesion molecule 1)
- RNASE4 (ribonuclease A family member 4)
- EGFR (epidermal growth factor receptor)
- SLC4A4 (solute carrier family 4 member 4)
- SERPING1 (serpin family G member 1)
- KLK7 (kallikrein related peptidase 7)
- NRIP1 (nuclear receptor interacting protein 1)
- SLC11A2 (solute carrier family 11 member 2)
- ADH1C (alcohol dehydrogenase 1C (class I), gamma polypeptide)
- CHI3L1 (chitinase 3 like 1)
- GGH (gamma-glutamyl hydrolase)
- MME (membrane metalloendopeptidase)
- GBP1 (guanylate binding protein 1)
- PECR (peroxisomal trans-2-enoyl-CoA reductase)
- CXCL11 (C-X-C motif chemokine ligand 11)
- CXCL10 (C-X-C motif chemokine ligand 10)

Gene list: BRD-K70511574_sunitinib_HEPG2_24_h_1.11_um
